Organism: Mus musculus
Source: Enrichr library Gene Perturbations from GEO
Set type: genes differentially expressed after knockdown, knockout, mutation or overexpression of the named gene
Resource: http://www.ncbi.nlm.nih.gov/geo/

Up-regulated or higher (293):
Aamp, Abcg1, Ago2, Aif1, Akr1a1, Alox5ap, Alpk3, Anapc5, Anp32b, Ap1b1, Ap2m1, Ap2s1, Apex1, Apod, Apoe, Arf5, Arhgdia, Arhgdib, Arl6ip1, Arln, Arpc2, Arpc3, Arrb2, Atp13a1, Atp5f1d,
Atp6v0b, Atp6v0c, AY036118, BC094435, Birc5, Bltp2, C1qa, C1qb, C1qc, C4b, Cbr2, Ccl6, Ccl8, Ccnd1, Ccnd3, Cct7, Cd52, Cd68, Cd74, Cd93, Cdh15, Cdk9, Cdkn1a, Celf1, Cfl1,
Chchd2, Ckb, Clta, Cndp2, Cnot3, Copz1, Cotl1, Cox4i1, Cox5a, Cox6a1, Cox6b1, Crip2, Csf1r, Cst3, Cstb, Ctnna1, Ctsa, Ctsd, Ctss, Ctsz, Cul7, Cuta, Cyba, D17H6S56E-5, Ddah2,
Ddx39a, Ddx39b, Dgkz, Dnajc8, Dusp6, Dync1h1, Eef1d, Efhd2, Eif3b, Eif3c, Eif3f, Eif3k, Eif5a, Emc10, Emp3, Eno1, Eno1b, Ero1a, Exosc9, F13a1, Fau, Fcer1g, Fcgrt, Fcrl2, Fermt3,
Flot2, Gal, Gas1, Gas6, Glmp, Gltp, Gm10709, Gm11702, Gm12191, Gm13430, Gm19579, Gm2710, GM3601, Gm5526, Gm8615, Gns, Gpi1, Gpx1, Gpx4, Grn, Gsn, Gstp1, H2-Aa, H2-Eb1, H2-L,
H2-T23, Hacd4, Hdgf, Hexa, Hmga1b, Hmgb1, Hmox1, Hnrnpul1, Hp, Hpcal1, Hpf1, Hsp90ab1, Ifi205, Ifi27l2a, Ifi30, Ifitm3, Igfbp6, Itm2c, Lamp1, Laptm5, Larp4b, Lgals1, Lgals3, Lgals3bp, Lgmn,
LOC100503055, LOC100503721, Lpcat1, Lrp1, Lst1, Ly6a, Ly6c1, Ly86, Malat1, Man2b1, Mcm7, Mgat4b, Midn, Mif, Mndal, Mt1, Mt2, Psap, Myh2, Myh9, Myo18a, Myo9b, Myod1, Myog, Ndufa13,
Ndufa2, Ndufa3, Ndufb7, Ndufv3, Neat1, Ngdn, Niban2, Ninj1, Npc2, Npepl1, Oas1a, Pabpn1, Pdlim4, Pdpn, Pebp1, Pf4, Pgd, Phgdh, Pld4, Plin2, Pltp, Plxnb2, Plxnd1, Polr2l, Pom121,
Ppp1r14b, Ppp2r1a, Prmt1, Prr13, Psmd2, Ptms, Ptpn1, Ptpn18, Purb, Rbx1, Rhog, Rnps1, Romo1, Rpa1, Rpl13, Rpl14, Rpl21, Rpl23, Rpl28, Rpl31-ps17, Rpl35, Rpl35a, Rpl36, Rpl37a, Rpl37rt,
Rpl38, Rpl7a, Rpl8, Rplp1, Rplp2, Rpn1, Rps10, Rps11, Rps15, Rps16-ps2, Rps27a, Rps27rt, Rps28, Rps29, Rps4x, Rps6-ps4, Rps8, Rps9, Rpsa, Rsad2, S100a4, S100a6, Scand1, Selenop, Selenow,
Selplg, Sh3bgrl3, Shisa5, Shkbp1, Slc25a39, Snhg8, Snrnp70, Snrpa, Snrpe, Snx17, Snx6, Ssrp1, Stab1, Stat3, Stmn1, Stub1, Tbcb, Tcap, Tcirg1, Tdg, Tgfbi, Tkt, Tmbim6, Tmsb10, Tnks2,
Lcp1, Tpt1, Trim28, Trrap, Tuba4a, Ubc, Uba52, Unc93b1, Vamp3, Vasp, Vat1, Vcp, Wdfy2, Wnk1, Ywhae, Zeb2, Zfp36l1, Zfp526

Down-regulated or lower (307):
1200016E24RIK 3930401B19Rik Acadm Acot9 Acta1 Acta2 Actc1 Actn2 Actn3 Adam12 ADSS Ank Anxa1 Anxa3 Ap3s1 Arf4 Arl1 Asah1 Aspn Atp1b3 Atp2a1 Atp2a2 Atp5f1b Atp5f1c Atp5mc1
Atp5mc3 Atp5me Atp5mj Atp5pb Atp5pf B230219D22Rik B2m Bgn C1qtnf3 Cald1 Calm1 Calu Capn6 Casq1 Casq2 Cav1 Cbfb Ccn2 Ccn4 Cct2 Cd14 Cd53 Cd81 Cd9 Cdh11
Cdkn1c Cfl2 Chchd10 Chchd2l2 Ckm Cnbp Cnih1 Col1a1 Col1a2 Col3a1 Col5a1 Col5a2 Col6a1 Col6a2 Col6a3 Col8a1 Cox7a2 Coxfa4 Crtap Csde1 Csrp1 Csrp2 Ctsc Ctsl Cyc1
Dctn2 Dynll1 Dynlt1a E430024C06RIK Eef1a2 Eif4a1 Eif4a2 Emp1 Eno3 Etfa F2r Fabp5 Fbn1 Fermt2 Fhl1 Fn1 Fndc1 Fstl1 Fth1 Gabarap Gapdh Ghitm Glo1 GM19420 Gm3150
Gm4076 Gm6402 Gm6788 Gng10 Gng5 Gpx3 H19 H2ac23 H3f3a H3f5 Hacd1 Hbb-b1 Hectd1 Hmgn2-ps1 Hnrnpf Hrc Hsbp1 Hspb2 Igf1 Igf2 Igfbp7 Ilk Inpp5j Itgb1bp2 Itm2a
Kdelr2 Kdelr3 Laptm4a Laptm4b Ldha Litaf LOC630855 Lox Loxl1 Lrrc59 Ltbp2 Lum Lyz1 Lyz2 Mbnl1 Mdfic Mdh2 Mest Mfap4 Mfap5 Mgp Mmp2 Morf4l1 Morf4l1-ps1 Morf4l2
Mxra8 Myh1 Myh3 Myh4 Myh8 Myl1 Myl4 Myl6 Myl9 Mylpf Mymk Myom2 Myot Myoz2 Naca Ndufb5 Ndufc1 Ndufs1 Nedd4 Nme1 Nme2 Nptn Oat Oaz2 Ogn
Olfml3 Ostc P4hb Pabpc4 Pam Pdcd5 Pdha1 Pdia3 Pdlim3 Peg3 Pfkm Pgam1 Pgam2 Pgk1 Picalm Plagl1 Plod2 Postn Ppia Ppib Ppic Prg4 Pkd2 Cap1 Psma2
Psma3 Psma4 Psmb7 Psmd14 Psmd6 Psmd8 RAB1 Rab5if Rab6a Rac1 Rack1 Rbm3 Rcn2 Rheb Rhob Rhoq Rnh1 Rpl10 Rpl11 Rpl12 Rpl15 Rpl17-ps10 Rpl17-ps9 Rpl19 Rpl22l1
Rpl24 Rpl26 Rpl27a Rpl3 Rpl34 Rpl39 Rpl4 Rpl5 Rpl6 Rpl7 Rps15a Rps23 Rps27l Rps5 Rps7 Rtn4 Ryr1 S100a8 Sar1a Sar1b Sdcbp Sec23a Sec24d Sec61g Selenof
Serp1 Serpina3n Serpinb6a Serpinf1 Serping1 Serpinh1 Sfrp2 Sgk1 Spp1 Slc25a3 Slc25a4 Slc25a5 Sln Slpi Smpx Sparc Spcs1 Srp54a Ssr3 Sumo2 Swi5 Tagln Tceal8 Tfg Tgfb3
Thbs1 Thbs2 Thbs4 Timm17a Timm23 Timp1 Tm4sf1 Tmco1 Tmem165 Tmem176b Tnc Tnmd Tnnc1 Tnnc2 Tnni1 Tnni2 Tnnt2 Tnnt3 Tpi1 Tpm1 Tpm4 Tra2b Tspan3 Tuba1a Tubb6
Txndc5 Ube2d3 Uqcrc2 Uqcrfs1 Vdac2 Vdac3 Vim

Gene set: Emd KO mouse GSE5304 sample 1200
Study: GSE5304
